Gene list: LJP006 HME1 3H-PF-562271-1.11
Species: Homo sapiens
Database: Enrichr library LINCS L1000 Chem Pert
Set type: genes differentially expressed after treatment with a drug or compound
Resource: https://clue.io/

Up-regulated or higher (108):
- ACKR1 (atypical chemokine receptor 1 (Duffy blood group))
- ADGRF5 (adhesion G protein-coupled receptor F5)
- AEBP1 (AE binding protein 1)
- ALDH2 (aldehyde dehydrogenase 2 family member)
- ALDH3A2 (aldehyde dehydrogenase 3 family member A2)
- AP2S1 (adaptor related protein complex 2 subunit sigma 1)
- APOD (apolipoprotein D)
- AREG (amphiregulin)
- ARF3 (ARF GTPase 3)
- ARG2 (arginase 2)
- ATF3 (activating transcription factor 3)
- ATP6V1A (ATPase H+ transporting V1 subunit A)
- ATXN10 (ataxin 10)
- BCAT1 (branched chain amino acid transaminase 1)
- BHLHE40 (basic helix-loop-helix family member e40)
- C1orf115 (chromosome 1 open reading frame 115)
- C3 (complement C3)
- CADM1 (cell adhesion molecule 1)
- CCL19 (C-C motif chemokine ligand 19)
- CD55 (CD55 molecule (Cromer blood group))
- CDC42BPA (CDC42 binding protein kinase alpha)
- CDH1 (cadherin 1)
- CEACAM6 (CEA cell adhesion molecule 6)
- CFD (complement factor D)
- CHN1 (chimerin 1)
- COL11A1 (collagen type XI alpha 1 chain)
- CPE (carboxypeptidase E)
- CPVL (carboxypeptidase vitellogenic like)
- CSTA (cystatin A)
- CXADR (CXADR cell adhesion molecule)
- CXCL14 (C-X-C motif chemokine ligand 14)
- DDR1 (discoidin domain receptor tyrosine kinase 1)
- DUSP6 (dual specificity phosphatase 6)
- EFNB2 (ephrin B2)
- EGR1 (early growth response 1)
- EGR3 (early growth response 3)
- EPCAM (epithelial cell adhesion molecule)
- EREG (epiregulin)
- ETS2 (ETS proto-oncogene 2, transcription factor)
- F2RL1 (F2R like trypsin receptor 1)
- FGG (fibrinogen gamma chain)
- FKBP1A (FKBP prolyl isomerase 1A)
- FLRT2 (fibronectin leucine rich transmembrane protein 2)
- FOLR1 (folate receptor alpha)
- FOSB (FosB proto-oncogene, AP-1 transcription factor subunit)
- FUCA1 (alpha-L-fucosidase 1)
- FXYD2 (FXYD domain containing ion transport regulator 2)
- GDF15 (growth differentiation factor 15)
- GLUL (glutamate-ammonia ligase)
- GNPTAB (N-acetylglucosamine-1-phosphate transferase subunits alpha and beta)
- GPX3 (glutathione peroxidase 3)
- GUCY1A1 (guanylate cyclase 1 soluble subunit alpha 1)
- H1-0 (H1.0 linker histone)
- HES1 (hes family bHLH transcription factor 1)
- HSBP1 (heat shock factor binding protein 1)
- HSP90B1 (heat shock protein 90 beta family member 1)
- IER3 (immediate early response 3)
- IL13RA2 (interleukin 13 receptor subunit alpha 2)
- IL1B (interleukin 1 beta)
- IPO13 (importin 13)
- ISYNA1 (inositol-3-phosphate synthase 1)
- JCHAIN (joining chain of multimeric IgA and IgM)
- LAPTM4B (lysosomal protein transmembrane 4 beta)
- LTA4H (leukotriene A4 hydrolase)
- LTBP3 (latent transforming growth factor beta binding protein 3)
- MAN1A1 (mannosidase alpha class 1A member 1)
- MAOA (monoamine oxidase A)
- MDFIC (MyoD family inhibitor domain containing)
- MGP (matrix Gla protein)
- MSLN (mesothelin)
- MTUS1 (microtubule associated scaffold protein 1)
- MYO1B (myosin IB)
- MYO5C (myosin VC)
- NFIL3 (nuclear factor, interleukin 3 regulated)
- NMU (neuromedin U)
- NPTX2 (neuronal pentraxin 2)
- NR4A1 (nuclear receptor subfamily 4 group A member 1)
- NR4A2 (nuclear receptor subfamily 4 group A member 2)
- NRIP1 (nuclear receptor interacting protein 1)
- NTS (neurotensin)
- PCDH17 (protocadherin 17)
- PECAM1 (platelet and endothelial cell adhesion molecule 1)
- PER1 (period circadian regulator 1)
- PPT1 (palmitoyl-protein thioesterase 1)
- PRAME (PRAME nuclear receptor transcriptional regulator)
- PRKAR2B (protein kinase cAMP-dependent type II regulatory subunit beta)
- PRKCI (protein kinase C iota)
- PRR15L (proline rich 15 like)
- PTGS2 (prostaglandin-endoperoxide synthase 2)
- RAPGEF5 (Rap guanine nucleotide exchange factor 5)
- RGCC (regulator of cell cycle)
- SCD (stearoyl-CoA desaturase)
- SCNN1A (sodium channel epithelial 1 subunit alpha)
- SERPINF1 (serpin family F member 1)
- SNX10 (sorting nexin 10)
- SPARCL1 (SPARC like 1)
- TCIM (transcriptional and immune response regulator)
- TFPI2 (tissue factor pathway inhibitor 2)
- TICAM1 (TIR domain containing adaptor molecule 1)
- TIPARP (TCDD inducible poly(ADP-ribose) polymerase)
- TMT1A (thiol methyltransferase 1A)
- TSC22D1 (TSC22 domain family member 1)
- TSC22D3 (TSC22 domain family member 3)
- TSPAN13 (tetraspanin 13)
- TSPAN6 (tetraspanin 6)
- TSPAN7 (tetraspanin 7)
- WASF1 (WASP family member 1)
- WSB1 (WD repeat and SOCS box containing 1)

Down-regulated or lower (85):
- ADGRG2 (adhesion G protein-coupled receptor G2)
- ADM (adrenomedullin)
- ADO (2-aminoethanethiol dioxygenase)
- AGTR1 (angiotensin II receptor type 1)
- AKR1C3 (aldo-keto reductase family 1 member C3)
- ARAP2 (ArfGAP with RhoGAP domain, ankyrin repeat and PH domain 2)
- AURKB (aurora kinase B)
- BASP1 (brain abundant membrane attached signal protein 1)
- BIN1 (bridging integrator 1)
- C2CD2 (C2 calcium dependent domain containing 2)
- C6orf62 (chromosome 6 open reading frame 62)
- CASP7 (caspase 7)
- CBLB (Cbl proto-oncogene B)
- CBR3 (carbonyl reductase 3)
- CCL5 (C-C motif chemokine ligand 5)
- CCNF (cyclin F)
- CDCA4 (cell division cycle associated 4)
- CDCA8 (cell division cycle associated 8)
- CEBPD (CCAAT enhancer binding protein delta)
- DDX3Y (DEAD-box helicase 3 Y-linked)
- DKK1 (dickkopf Wnt signaling pathway inhibitor 1)
- DNAJB1 (DnaJ heat shock protein family (Hsp40) member B1)
- DUSP14 (dual specificity phosphatase 14)
- EFHD2 (EF-hand domain family member D2)
- EIF5 (eukaryotic translation initiation factor 5)
- ETV5 (ETS variant transcription factor 5)
- FZD7 (frizzled class receptor 7)
- HAS2 (hyaluronan synthase 2)
- HLA-B (major histocompatibility complex, class I, B)
- HLA-C (major histocompatibility complex, class I, C)
- HLA-F (major histocompatibility complex, class I, F)
- HLA-G (major histocompatibility complex, class I, G)
- IGHD (immunoglobulin heavy constant delta)
- IGHM (immunoglobulin heavy constant mu)
- IRF1 (interferon regulatory factor 1)
- JMJD6 (jumonji domain containing 6, arginine demethylase and lysine hydroxylase)
- KAT6B (lysine acetyltransferase 6B)
- KCNMA1 (potassium calcium-activated channel subfamily M alpha 1)
- KDM3A (lysine demethylase 3A)
- KIZ (kizuna centrosomal protein)
- KLHL9 (kelch like family member 9)
- MAP2K3 (mitogen-activated protein kinase kinase 3)
- MARCKS (myristoylated alanine rich protein kinase C substrate)
- MAT2A (methionine adenosyltransferase 2A)
- MME (membrane metalloendopeptidase)
- MYBL1 (MYB proto-oncogene like 1)
- NAV3 (neuron navigator 3)
- NKG7 (natural killer cell granule protein 7)
- NUP62 (nucleoporin 62)
- PDGFA (platelet derived growth factor subunit A)
- PFKP (phosphofructokinase, platelet)
- PNMA1 (PNMA family member 1)
- PSMB8 (proteasome 20S subunit beta 8)
- PSMB9 (proteasome 20S subunit beta 9)
- PTX3 (pentraxin 3)
- PXDC1 (PX domain containing 1)
- RELB (RELB proto-oncogene, NF-kB subunit)
- RGS4 (regulator of G protein signaling 4)
- RPP38 (ribonuclease P/MRP subunit p38)
- RPS11 (ribosomal protein S11)
- SLC16A3 (solute carrier family 16 member 3)
- SLC1A1 (solute carrier family 1 member 1)
- SLC7A1 (solute carrier family 7 member 1)
- SLC7A11 (solute carrier family 7 member 11)
- SMAD3 (SMAD family member 3)
- SRGN (serglycin)
- SUV39H1 (SUV39H1 histone lysine methyltransferase)
- SYNCRIP (synaptotagmin binding cytoplasmic RNA interacting protein)
- SYNJ2 (synaptojanin 2)
- TAP1 (transporter 1, ATP binding cassette subfamily B member)
- TGFBR3 (transforming growth factor beta receptor 3)
- TIMM22 (translocase of inner mitochondrial membrane 22)
- TLR4 (toll like receptor 4)
- TPM1 (tropomyosin 1)
- TRD (T cell receptor delta locus)
- TRDV3 (T cell receptor delta variable 3)
- TUBB2A (tubulin beta 2A class IIa)
- TUBB3 (tubulin beta 3 class III)
- TUBB4B (tubulin beta 4B class IVb)
- TXLNA (taxilin alpha)
- UGDH (UDP-glucose 6-dehydrogenase)
- VCL (vinculin)
- ZEB2 (zinc finger E-box binding homeobox 2)
- ZMIZ1 (zinc finger MIZ-type containing 1)
- ZNF266 (zinc finger protein 266)
